BRD-K52414345
Homo sapiens, Harmonizome dataset LINCS L1000 CMAP Chemical Perturbation Consensus Signatures

Set type: small molecule perturbation
Association: gene-small molecule associations by differential expression of gene following small molecule perturbation
Measurement: gene expression by L1000 assay

Increased expression (204):
SNHG32, DCTN2, VTI1B, NEDD8, MKRN2, ZNF16, ABRAXAS2, TCN1, RPL15, ATP5MF, RPS14P3, ATP6V1F, RPS19, WBP1L, FAM171A1, SPX, DYNLRB1, UNC119B, MAGED1, TIAL1, PUS3, SEMA6C, GORASP1, EI24, NPC2,
ZFP36L2, MAP6D1, ING1, UCP3, TMEM164, DDX50, AURKC, LTA4H, NCOA4, GDAP1L1, CHAF1B, MSANTD2, PIP4K2C, TINF2, E2F8, POLR2L, SIDT2, BRPF1, PPIH, PPP3CC, ADCK2, HINFP, MPP1, FAM53B, STX12,
ARHGAP17, NDUFB11, ANXA11, RPS13, E2F6, PPP1CA, NDUFS3, ASH2L, AGAP2, SEC11A, SNX11, CAPN3, VDAC2, IQCC, RPS14, ITPA, ING3, GMPR2, GCHFR, MLX, ATP6V1B2, PSMD3, DCLRE1B, RPS11, RERGL,
ITGA2B, RPP30, HIC2, ATP5MC2, KIF1B, GLMN, AKR1A1, CPD, PSMA4, PRKCZ, FOLR2, TMEM106C, ZC3H14, PHF20L1, IMPDH2, FIRRM, TRAPPC4, SGCB, PSMC1, TOX4, ECHS1, PRKAA2, TALDO1, DLGAP1, CHUK,
ATP6V1H, TBC1D2B, ZBTB14, SEPTIN11, PSD, EIF3F, SCNM1, MTCH2, B3GNT4, RPS29, EMC3, ORC1, RPL36, PIGH, PPP2R2A, SCML2, FOXG1, APOL2, OTUD3, CEBPA, NDUFA3, FASLG, PRDX6, ZNF143, NFKBIL1,
FAF1, FAM32A, OSGIN1, DCUN1D2, CCT7, RPL41, EIF4EBP2, MTCH1, IGBP1, CDS2, RBM17, SLC61A1, FUCA1, RRP8, POLR2G, NRDC, PSMB5, PSMD13, UBE2Z, CCDC6, ZDHHC7, HDDC2, CCNJ, DBF4, EGLN1,
ME3, ZNF37BP, WDR37, FGF17, CNOT4, TMF1, PALS1, ZNF592, ZCCHC14, HOXC4, PPP2R2D, TDRD7, RPL32, ST14, PASK, TMBIM1, CDCA8, ZBTB39, PFDN1, CAMP, RAB13, ZNF267, TP53TG5, RRAGC, TUBA1B,
DLL3, RPSA, SLC18A3, NMB, GFPT2, BIN3, NSFL1C, KCNC2, WAS, FANCA, IDH3B, USP11, CHRNA10, UBE2D4, RPL10L, MBIP, GP1BA, BCORL1, POP7, GALNT12, SIK3, INS, CENPO, DONSON, HNRNPDL,
RPLP1, NDUFB1, ARL8B, SEC13

Decreased expression (264):
PSMD5, TES, ZBTB24, ADAM23, ATP8A2, GSTA3, FUT1, GNAT2, DCAF16, TLR6, SDC1, PON1, GSTA1, UFM1, KCNA1, PTPRZ1, STK10, UPB1, ADGRA2, PRR15L, GPR87, POLR1B, ASCC3, ATG3, GPR63,
ALPK1, ZNF154, CYP4B1, GABRR1, CDH18, C8G, PTPRK, MEST, RIC3, PON3, SCN8A, ALX4, ERN1, SH3TC2, HPR, PTH2R, XRCC2, ELOVL6, ERBB3, APOBR, PAX1, CELSR1, ERBIN, CETN3, DELE1,
PCDH7, CFHR4, GGTLC1, TBC1D8, ITGB7, P2RX7, ZNF611, TNFRSF21, C8A, SPRY4, PXDN, UBE2J1, TTPA, TFAP2A, ETV6, NEK1, DAPP1, CYP2U1, RTN2, DOCK10, SDC3, MMP27, GGT1, TP63, F8,
HAO1, RIMS1, CYP2D7, DHODH, ABCB4, CAV1, CD44, CAMSAP2, VGLL1, CYP3A7, INHBB, GPR15, SIGLEC9, AADAC, ANGPTL3, UBE2G1, ITGA8, TARS2, MBL2, KDM6B, TFR2, FOXF2, HSD17B6, DNAJB5, CFHR5,
FBN2, KLHDC2, VPS53, ATXN3L, FCN2, KCNJ3, FASN, GRIN2A, ITIH1, SDAD1, ORAI2, NRCAM, FOXF1, NR1H2, ZGPAT, F9, OR2C1, MYO9B, CAV2, RHBDL1, TRIM10, FGL2, TMEM35A, ELAC2, PAGE1,
PODNL1, FGF14, UBTF, PRKACA, CRABP2, APCS, TNR, RASIP1, P2RX5, AZGP1, PIP, ELAVL2, EHBP1L1, GS1-600G8.3, GTF2H3, TXNL4B, ITGAX, RBM26, PTPN13, H2BC5, TLN1, GRID2, SULT2A1, PTPRG, AMIGO2,
TAF1C, EFCC1, PLG, SLC6A3, CST5, LRTM1, FETUB, DCHS1, CHRM3, PFKFB1, CYP2A6, CDC42BPA, CORO2A, UBE3B, SLC34A2, SUPV3L1, SEC63, SPARCL1, MCCC2, SLCO1B1, AKAP6, CYB561, HABP2, KCNC1, KRTAP2-4,
SLC12A6, DPYS, HEPH, GPR31, ITPRID2, PTPRT, C5, HNRNPH3, PPP1CB, CYP1A2, AXL, NALF1, GFOD1, KCNJ10, SEC14L3, HOXD1, ABLIM3, OTC, PEX5L, FGF5, RARA, POLR3G, MAPRE3, PCMTD2, RAB21,
PCGF3, ADGRE2, ZNF160, MID2, ENTPD5, SRP9, NFKB2, PPBPP2, TNNI3K, NTRK1, WNT2B, HNRNPA3, GPLD1, ARHGDIB, CYP4F11, ADAM17, ZNF544, PLXNB2, SMYD3, ABCB11, HMGCS2, LSP1, ANKRD34C, SLC35A5, CDH7,
GNA14, LGI1, C8B, FSCN3, COL6A3, CFHR2, PTHLH, SERPINB2, AMELY, SBNO2, SCN10A, UGT2B28, GLP2R, ADAM8, HTRA1, EMILIN2, USP27X, RYR3, MAP2K7, MTSS2, PRKCE, TULP2, LECT2, CIAPIN1, ADAT1,
WWC3, CYP3A43, HOMER3, RBM8A, PLEKHO1, JPH2, SLC6A1, FAM76A, F2R, GNG12, UBQLN4, REEP1, LIMCH1, CBS
